Organism: Homo sapiens
Source: Enrichr library LINCS L1000 Chem Pert
Set type: genes differentially expressed after treatment with a drug or compound
Resource: https://clue.io/

Up-regulated or higher (63):
ABHD4, AKAP8L, ALDH1A2, ANGPTL2, ATF3, BTG2, C1orf115, CCN1, COQ8A, CPE, CROCCP2, CSTA, CXCL13, CXCL9, DDIT3, DHRS2, DNAJB2, DYRK3, EGR1, FBLN1, FBN2, FDXR, FOSB, GADD45A, GADD45B,
GLUL, GPC1, H2BC12, HERPUD1, HES1, IFRD1, JAM2, KLF10, LOC388796, MAFF, MDM2, MT1E, MT1F, NUPR1, PAX6, PEG10, PEG3, PLK2, PMAIP1, PPP1R15A, RASA4, RBP1, RND3, RSL1D1, SAT1,
SCGB2A2, SEPTIN6, SERPINB2, SLC1A3, SLC7A1, SNHG32, SYBU, TRD, TRIB3, TRIM22, TXNL4B, UFM1, XIST

Down-regulated or lower (54):
TNC, KCNS3, TLR4, ADGRG1, PPARG, MAGED1, TUBA1A, CD58, TIAM1, DUSP4, AQP3, VCAN, PKM, DAG1, DEGS1, TCN1, MARCKS, EPHA3, PLP1, PTPRZ1, ETV1, TSPAN8, BTBD3, CD24, ILK,
FABP7, RAB13, TUBB3, CEACAM6, SLC1A1, ABCC4, JAG1, SORL1, ERBB3, PPP3CA, TUBB4B, PLEKHB1, CEMIP2, CSGALNACT1, SOX11, LXN, FDFT1, SRGN, AUTS2, CXCL14, LPAR1, HPGD, CCNA2, TFAP2C, SOX10,
WNT5A, TGFBR2, EFNB2, S100B

Gene list: LJP006 A375 24H-A443654-0.37
